# MYC (DataSet_03_179)

Organism: Homo sapiens
Source: KnockTF
Method: differential expression after knockdown or knockout of a transcription factor or cofactor; direction is not given

Most changed genes, in the source's order (500):
AICDA, ANKRD11, TRIB3, NPTN, NCF1, SLC3A2, SLC7A5, BIRC3, HSPA9, NIP7, FKBP11, HK2, ZNF593, SLC39A14, PUS1, CCNG2, RIOX2, CREG1, SRM, REV3L, LONP1, PFKM, NOP2, LRRC8D, MRPS17,
ABCE1, GOT1, NME1, MTIF2, PUM3, PSAT1, TIGAR, MAT2A, CCDC86, RRP9, CHD1, SLC43A1, PSPH, BZW2, MRPL4, SRPRB, C8orf33, PUS7, NDUFAF4, TIMM13, MRTO4, CEBPB, TWNK, PAK1IP1, WDR43,
COCH, BCS1L, INHBE, SUPV3L1, MRPS2, NAA15, FAIM, ATF5, SSB, GRPEL1, C1QBP, NOLC1, FABP5, PPRC1, HSPE1, PRKCB, TUFM, VIM, KIF21B, ASNS, TBPL1, GRAMD4, MYBL1, CD72, NXT1,
ZNHIT6, ARPC5L, SLC25A32, DDIT4, BCL6, EVI2A, PRCC, EVI2B, PRMT3, ZBED5, TMEM267, WARS1, ADNP2, ETF1, IARS1, RASGRP3, RAC2, GTF2F2, DTL, CCDC59, PDSS1, SARS1, S100A10, CTSC, RUVBL1,
PRDX4, BYSL, CEBPG, UCHL3, MRPL58, NKRF, CCNE2, NOL4, CBX4, DDX21, MXRA7, MDN1, PFDN2, BRIX1, MLST8, FOXE3, IMP3, GTF2H3, TRAP1, PNP, APEX1, XPOT, CARM1, ESF1, EAF2,
EXOSC4, NARS1, IFRD1, PYCR1, IL4R, LSM7, NR3C2, SIT1, CD180, SETMAR, RRS1, SLC30A1, EOLA2, RRP15, NGRN, DDX56, ALDH18A1, PPA1, CISD1, PDCD5, SHCBP1, HAUS2, SCD5, USP36, EIF4EBP1,
ACSL4, PHB1, MYC, PSMG1, MRPL12, NPM3, CTH, ID3, EIF3J, ARPC3, PPAT, PPP1R14B, BBX, ASNSD1, TRIAP1, RFX7, SH3TC1, LRFN4, PCID2, HELLS, ATP1B3, FLAD1, SPEN, DUS4L, BCAT1,
BAZ1A, TXN, RNASEH1, AIMP2, MTDH, RBBP6, ATP2A3, PPIB, WSB2, MORC2, DNAJC2, HJURP, MTPAP, RAB5B, CMKLR2, AHCTF1, ERH, FKBP4, HAX1, UCHL1, CIB1, CDK4, VPS72, COPS2, TMEM147,
DNTTIP2, RIDA, DMXL1, NUP42, CHL1, IRAG2, SCO2, RPP38, DNAJA3, CD1C, MYBPC2, TFRC, CBFA2T3, EIF4G1, CD24, PA2G4, GARS1, SLC1A5, MTX1, SMAD1, LRPPRC, VDAC2, NDUFS7, ANKRD28, FBXL14,
PFAS, HOMER1, SHMT2, ATP8B1, STOML2, YY1AP1, DUS1L, NOL6, IPO4, MRPS30, TIMM10, LPAR6, FBXO5, WDR3, HSPA14, TGS1, SETD6, APOLD1, FAM117A, TAS2R4, MRPL19, NCAM2, MTHFD2, TOMM40, ZNRD2,
DPH2, LTB, MRPL3, MRPL15, NFE2L1, TMED2, FYN, PSME3, SRPK1, NCK1, FTSJ1, RGS16, SLC43A3, SYPL1, PPIF, SIGMAR1, ATMIN, TIMM44, ASF1A, RNF126, XPNPEP1, MRPS31, POLR2E, SHQ1, EIF3B,
TFAM, SNRPA1, ME2, MKI67, UBE2J1, CARS1, GTF2A2, SIAH2, TOMM20, TXNRD1, PHGDH, TOMM70, KIF5B, SLC16A1, OAS1, CHST15, PMM2, DLGAP5, CD79B, FXN, HLA-DOB, LY86, RIT2, E2F2, NDUFV1,
ATIC, AATF, EMG1, UAP1, VEGFA, MFGE8, DYNC1I2, SERPINB4, PPM1H, MCAT, RLIG1, RALA, ZNF160, LOC441204, TCEA1, NAA50, GOLPH3, PRELID3B, C19orf53, MRPL16, UFM1, RANGRF, CCDC51, DNAJC12, MRM3,
GAR1, OLA1, FCRL2, PUS3, ETS2, CD55, FCGR2A, STK17B, ASS1, INHBC, ZNF787, NRIP3, ANKRD13C-DT, UTP14A, ZNF146, NUCLEOLIN, GOT2, HSPD1, CCT7, SSR4, WDR77, RUVBL2, MXI1, AIMP1, PTPN9,
RABEPK, DFFA, MTX2, SNRPF, ICAM2, URB2, PEBP1, ST18, CNBP, CLCN5, BPTF, NHP2, SPP1, SET, RGS13, MAK16, RNF187, ATP13A3, IMP4, PDCD11, LARP4, EOLA1, HAUS7, IFITM1, TIPRL,
DDN, GGCT, HLA-DMA, GTPBP4, YPEL5, PRMT5, LARS1, MIF, NAT10, DCTPP1, MYG1, POGK, CNOT7, MID1IP1, CARHSP1, DAZAP1, EXOSC5, MTO1, PTRH2, PAM16, CHAC1, NCAPG2, ZMAT3, ZBTB44, TMOD3,
PGLYRP4, OGFOD1, SGPP1, E2F5, APOO, SEH1L, ACTMAP, DVL1, PREPL, EPRS1, NUFIP1, ISCA1, VARS1, APRT, EIF2S2, NIPA2, THOC2, ZNF22, HEATR1, POLR3G, HSP90AB1, KARS1, ID2, ISG20, FANCI,
ZFP36L2, TRMT1, RSL1D1, TSR1, CSNK2A1, BRD2, JTB, M6PR, SSRP1, GTF3A, IRAK1, TK1, PCK2, CTSS, PLAGL2, TMEM11, DDX10, POLR2F, RPP40, NOP10, MRPL13, DNAAF5, ASB13, NARF, GINS2,
NOL11, SOD1, ODC1, AARS1, TMX2, LGMN, TARS1, CCND3, ACIN1, IMPDH2, CCT2, GNL2, MX1, TCOF1, BASP1, PITPNB, RFXANK, BCAS2, BMS1, DCK, DUSP14, MMD, CAMLG, EMP3, MTR,
SF3A3, PPIH, PSMB9, ATP7B, CSTA, RELB, TRMT2B, SNX15, HDAC9, MMP10, SLC25A40, CPEB3, CX3CR1, SLK, GABRB1, POLR1C, ATP4B, MEFV, GPI, IRF7, ANXA2P2, UQCRFS1, UCP2, CLNS1A, BNIP2
